# Sodium Salicylate_KATO III

Organism: Homo sapiens
Source: Harmonizome dataset Tahoe Therapeutics Tahoe 100M Perturbation Atlas
Set type: drug perturbation
Association: gene-drug perturbation associations by differential expression of gene following drug perturbation
Measurement: gene expression by RNA-seq

Sodium Salicylate perturbation in KATO III cell line (Tahoe Therapeutics)

Increased expression (100):
- KRT18 (keratin 18)
- FTH1 (ferritin heavy chain 1)
- FGFR2 (fibroblast growth factor receptor 2)
- TPT1 (tumor protein, translationally-controlled 1)
- GOLGA4 (golgin A4)
- AGR3 (anterior gradient 3, protein disulphide isomerase family member)
- CALM2 (calmodulin 2)
- EMP1 (epithelial membrane protein 1)
- PTMA (prothymosin alpha)
- AHNAK (AHNAK nucleoprotein)
- GFPT1 (glutamine--fructose-6-phosphate transaminase 1)
- HLA-B (major histocompatibility complex, class I, B)
- P4HB (prolyl 4-hydroxylase subunit beta)
- ATP1B1 (ATPase Na+/K+ transporting subunit beta 1)
- AGR2 (anterior gradient 2, protein disulphide isomerase family member)
- MBNL2 (muscleblind like splicing regulator 2)
- HSPA5 (heat shock protein family A (Hsp70) member 5)
- MORF4L2 (mortality factor 4 like 2)
- RAB7A (RAB7A, member RAS oncogene family)
- ANXA1 (annexin A1)
- HNRNPA2B1 (heterogeneous nuclear ribonucleoprotein A2/B1)
- EIF1 (eukaryotic translation initiation factor 1)
- PPP1R15A (protein phosphatase 1 regulatory subunit 15A)
- RPS3 (ribosomal protein S3)
- MYH9 (myosin heavy chain 9)
- LMO7 (LIM domain 7)
- PMM2 (phosphomannomutase 2)
- SEC31A (SEC31 homolog A, COPII component)
- HERPUD1 (homocysteine inducible ER protein with ubiquitin like domain 1)
- ZSWIM6 (zinc finger SWIM-type containing 6)
- IARS1 (isoleucyl-tRNA synthetase 1)
- AREG (amphiregulin)
- VEGFA (vascular endothelial growth factor A)
- HLA-A (major histocompatibility complex, class I, A)
- S100A6 (S100 calcium binding protein A6)
- HDAC9 (histone deacetylase 9)
- ARHGAP5 (Rho GTPase activating protein 5)
- FAM13A (family with sequence similarity 13 member A)
- B2M (beta-2-microglobulin)
- TPM3 (tropomyosin 3)
- FOSB (FosB proto-oncogene, AP-1 transcription factor subunit)
- LCN2 (lipocalin 2)
- CLTC (clathrin heavy chain)
- GNPDA1 (glucosamine-6-phosphate deaminase 1)
- SQSTM1 (sequestosome 1)
- DSG2 (desmoglein 2)
- HLA-C (major histocompatibility complex, class I, C)
- RPL8 (ribosomal protein L8)
- SET (SET nuclear proto-oncogene)
- EIF4A2 (eukaryotic translation initiation factor 4A2)
- HDLBP (high density lipoprotein binding protein)
- HSP90B1 (heat shock protein 90 beta family member 1)
- SCFD1 (sec1 family domain containing 1)
- PCSK5 (proprotein convertase subtilisin/kexin type 5)
- AKAP12 (A-kinase anchoring protein 12)
- KRT17 (keratin 17)
- RPS17 (ribosomal protein S17)
- TAS2R14 (taste 2 receptor member 14)
- PLEC (plectin)
- WSB1 (WD repeat and SOCS box containing 1)
- FOS (Fos proto-oncogene, AP-1 transcription factor subunit)
- KLHL29 (kelch like family member 29)
- TM9SF3 (transmembrane 9 superfamily member 3)
- MYO5B (myosin VB)
- C6orf62 (chromosome 6 open reading frame 62)
- GARS1 (glycyl-tRNA synthetase 1)
- COPB2 (coat protein complex I subunit beta 2)
- RPS6 (ribosomal protein S6)
- TAF15 (TATA-box binding protein associated factor 15)
- MAML2 (mastermind like transcriptional coactivator 2)
- HM13 (histocompatibility minor 13)
- CENPF (centromere protein F)
- GOLGB1 (golgin B1)
- RPS12 (ribosomal protein S12)
- EIF3B (eukaryotic translation initiation factor 3 subunit B)
- ESYT2 (extended synaptotagmin 2)
- RPL37A (ribosomal protein L37a)
- EZR (ezrin)
- LAMB3 (laminin subunit beta 3)
- AKAP9 (A-kinase anchoring protein 9)
- PGM3 (phosphoglucomutase 3)
- RPS2 (ribosomal protein S2)
- ARHGAP32 (Rho GTPase activating protein 32)
- SETD5 (SET domain containing 5)
- EIF2S3 (eukaryotic translation initiation factor 2 subunit gamma)
- SLK (STE20 like kinase)
- DHFR (dihydrofolate reductase)
- SPATA13 (spermatogenesis associated 13)
- HNRNPC (heterogeneous nuclear ribonucleoprotein C)
- HIBADH (3-hydroxyisobutyrate dehydrogenase)
- SRP54 (signal recognition particle 54)
- HSPA9 (heat shock protein family A (Hsp70) member 9)
- OSBPL10 (oxysterol binding protein like 10)
- HBP1 (HMG-box transcription factor 1)
- PPP2R2A (protein phosphatase 2 regulatory subunit Balpha)
- CALR (calreticulin)
- IFI6 (interferon alpha inducible protein 6)
- TMF1 (TATA element modulatory factor 1)
- ANLN (anillin, actin binding protein)
- HELZ (helicase with zinc finger)

Decreased expression (100):
CTNNB1, GPRC5A, GMDS, CEMIP, FAT1, NPSR1, RPL35A, SCD, SERPINB1, AHR, EPCAM, EXOC4, SAMD12, ATF7IP2, RNF213, HSP90AA1, GPX2, CD46, HSD17B12, ADAM9, IFI27, CDK6, LPP, RPS19, ELF3,
RPLP1, PABPC1, LRCH1, ACTN4, RTN4, FLNB, CEACAM6, PCBP2, BCAS3, ACSL3, INSIG1, RNF43, TMSB10, ACACA, YWHAB, MTUS1, ITGA2, MECOM, PDS5A, RAD51B, C6orf132, TMEM123, STK24, LOC102724023, EGR1,
HSPD1, ARHGEF12, RPL32, DLG1, PPDPF, SMC4, LRBA, CLDN4, ST14, ACTG1, KPNB1, TXNRD1, SKAP2, TMTC2, ATP8B1, MDK, ID1, XPO1, TAOK1, PKP4, HMGCS1, CAMKMT, PLSCR1, ZDHHC20, PGK1,
MUC1, PRELID2, MBNL1, TOP2A, TNFRSF21, TGFBR2, SPIDR, WWC1, ADNP, SLC38A1, PPARG, LPIN1, YAP1, TRIP12, SPINT2, PARP9, MEIS2, EIF2AK2, CD2AP, VDAC1, KLF3, ARID1B, SHB, ATP2A2, GAPDH
